Gene list: Utx Tfh-Mediated Clearance Persistent GSE64969 1
Species: Mus musculus
Database: Enrichr library RNAseq Automatic GEO Signatures Mouse
Study: GSE64969
Set type: genes differentially expressed between conditions of a GEO RNA-seq study

Up-regulated or higher (250):
Entpd1, Gm3264, Fasl, Stk11, Il4, Dnajb5, Cfap65, Epha5, Rpl9, Ddit4, Ccl5, Qdpr, Gimap4, Glrx, Ppp3ca, Myo3b, Pdcd1, Farp1, Yipf1, Twf2, Rpl8, Ctla2a, 1700128F08Rik, Cul9, Srp14,
Spryd4, Chmp7, Crlf2, Nr3c1, Tuba1c, Rps15, Rps21, Selplg, Hscb, Enpp6, Prf1, Cldn34c1, Galnt2, Eomes, Cd3g, E2f1, Ppp1r18, Havcr2, Rps11, Tap2, Kctd12, Saraf, Actg1, Gimap7, Vps8,
Icam1, Cd5, Lman2, Klra3, Abhd8, Setbp1, Uba52rt, Rpl3, Rps8, BC029722, Rps19, Arl5a, Slc28a2, Psmb10, Cd38, Gimap6, Trps1, Zfp951, Bbx, Abhd16a, Nr1i3, Acaa2, Septin11, Ppp1r9b, Trex1,
Med10, Bcorl1, Zfp968, Nrn1, Luzp1, Pex6, Sytl2, Cox4i1, Trac, Coq2, Nkg7, Klrd1, Gm10780, Runx3, Mlec, Rreb1, Prkch, Pam16l, Jun, Psmb8, Commd4, Birc2, Rpl19, Naca, Mrpl4,
Kctd11, Atp5pd, Padi2, Crem, Tspoap1, Zbtb10, Gm3512, Naa10, Rdh12, Ccl4, Adnp, Xk, Gpr83, Eef2, Klk8, Rwdd1, Skap2, Cdc42ep3, Spata13, Cd27, Ccr5, Rps3a1, Plk3, Hspa8, Gm3636,
Egln2, F2r, A330044P14RIK, Mboat7, Scart2, Klrg1, Rcn1, Nelfb, Rps29, Ctnna1, Irf1, Neb, P4hb, Mmp14, Coch, Pik3ap1, Lztfl1, Chsy1, Atp5mk, Cd6, Mrps16, Tceal3, Dhcr7, Golm2, Cd8b1,
Rps13-ps1, Polr2g, Lat, Supt4a, Plcb2, Dazap2, Dap, S1pr3, Dele1, Ccr2, Pde2a, Sec14l1, GM21833, Rpl36al, Pnrc2, Rps10, Or12j5, Zap70, Cxcr6, Rps9, Lag3, Cd74, Il10, Ptger4, Gimap3,
Gjb2, Gpsm3, Odf2, Rps5, Nr4a2, Taldo1, Susd2, Csnk2b, Ust, Ntng1, Pgghg, Ccl3, Sox4, Fxr2, Rinl, Dad1, Ier5l, Nlgn2, Rnf43, Rpl26, Zfp827, Ccdc88a, Galnt6, Gpx4, Lrrk1,
Ccl9, Golga3, Pcdhgb6, Bcl3, Glcci1, Enpp4, Tmem160, BC031181, Ifng, Rpl38, Cd37, Slc20a1, Rps17, Tnk2, Coa5, Gm20430, Cox5a, Slc39a6, Fbn2, Penk, Lrrtm2, 1700025G04Rik, mt-Co2, Cd247, Gzmk,
Rpl18, Myl6, Pik3cd, Lpar6, Nedd4, Dock5, Ctsd, Sgpp1, Pik3cb, Asap2, Id2, Mrpl53, Psme2, Fmnl2, Dusp6, Adgrg1, Plek, Gnb2, Gzmb, Fkbp5, Cntln, Myo9b, Ugcg, Psap, St3gal4

Down-regulated or lower (250):
Ezh2, Chdh, Esyt2, Filip1l, Ssh1, Cybb, Bace2, Nrp1, Ifi211, Susd3, Cnga1, Itih5, Gm6863, 4921536K21Rik, Golm1, Tnfsf8, Ehd3, Them6, GM10038, Mfhas1, Ldlrap1, Icos, Ca2, Pex11a, Kdm6a,
Art3, Zfp267, Emb, 2510009E07Rik, Csgalnact1, Gm12543, Rrp15, AIM1, Phlpp1, Gnat1, Itgb1, Cnih4, Dnase1l3, Slamf6, Irf4, Fbxl2, Tgtp2, Gm29013, Rab3ip, Vps13a, Zbtb32, Il6ra, Map3k5, Pik3ip1, Klhl31,
Inpp5f, Gprin3, Zfp992, Ubash3b, D630039A03Rik, Top2a, Wdr12, H2bc8, Cln3, Rad9b, Ifrd1, Ms4a4c, Slc2a3, Dipk1a, Kcnn4, Adrb1, Pycard, Mkrn2, Pax5, Rarg, Cxcl10, Degs2, Akt2, Atp1b1, Ldlrad4,
Asap1, Tspan32, Yod1, Hipk2, Bltp3b, Phykpl, Dis3l, Il7r, Wdr26, Tshz2, Aff3, Pag1, Macf1, Rpgrip1, B3gnt4, Rbpj, Qrfp, Itpr1, Oxsr1, Slc26a2, Vim, Olfml3, Timeless, Cd59a, Cd44,
Lgals1, Egln3, Gtpbp8, Arhgap26, Gm9806, Map3k1, Dpy19l3, Impa2, Prickle3, B3gnt5, Il18r1, Syt11, Cytip, Klhdc2, Srebf2, E130308A19Rik, Nsg2, Cacna1d, Plekho1, Zfyve27, Nmnat1, Treml2, Lair1, Gpbp1l1, Cep97,
Irf7, Fam81a, Tmem94, Sgpp2, Nav2, Bcl2, Sh3bp5, Gm5113, Sgms1, Spice1, Stk38l, Dpp4, Prpsap2, Tent5a, Add3, Med23, Rora, Fcgrt, Gal3st3, Ap1s2, Gm28053, Ski, Rp2, Ttc39b, Thy1,
Ebf1, Neurl3, Reep3, Ighmbp2, Pip4k2a, Tax1bp3, Gm14296, D430019H16Rik, Slc4a7, Dmxl2, St8sia6, Gm15304, Ercc6l2, Ngly1, Srd5a3, Psen2, Kif1b, Serpinf1, Iigp1, Faah, Mapre2, Gm13423, Dnah8, Gfm2, Plec,
Zfp444, Lgi1, Dmtf1, Gmfg, Ahnak, Tnfsf13b, Tiam1, Hmgb3, Hyls1, Wdr89, Lgals3, Ube2l6, Slfn5, Timp2, Rpa1, Cmah, Itpripl2, Rasa3, Chuk, H2ac23, Il17ra, Rnf144a, Crb1-ps, Znrf1, GM20388,
S1pr1, Arhgap5, Sestd1, Slc15a3, Stk38, Slc25a26, Cux2, Zmym6, Itga6, Ar, Pet117, Atp1b3, Spred2, Pcsk1, Ranbp10, Pmepa1, Pim1, Dock2, Mllt3, Sema3d, Elf5, Itgae, Gas7, Nif3l1, Mpv17l,
Fam117b, Hlcs, Ints7, Degs1, Parp3, Gm11427, Klf2, Syne3, Zfyve28, Abcb9, Trib2, Oasl2, Cfap46, Map4k4, Nebl, Ifi204, Pdlim1, Sidt1, Irf2bp2, Amd-ps3, F2rl1, Orai2, Pi4kb, Rabgap1l, Acp3
